Organism: Homo sapiens
Source: Enrichr library LINCS L1000 Chem Pert
Set type: genes differentially expressed after treatment with a drug or compound
Resource: https://clue.io/

Up-regulated or higher (137):
CD81, PAX8, TDRD3, AHCYL2, MYO1F, SLC2A6, BMP3, VWA7, CDC45, CYP4F11, GRN, EHD2, NPM1, GFAP, ENPP1, APOE, ICE1, TMEM230, TAF4, HLA-DRA, EDDM3B, ITGBL1, P2RY14, GHR, FAIM,
GPER1, HADHA, ITCH, TCF12, FAM149B1, CREB3L1, ALDOB, RAP1GAP, PLCE1, DCAF11, ATG9A, HDC, ATP2B1, CLN3, CD40, ADAR, ABCA1, PLPBP, ALMS1, HS3ST1, COLGALT2, RBCK1, PTPN22, DYNC1LI1, ABCD3,
ID4, GNB5, ANKRD12, CCDC92, ADAMTS8, IL15, JUN, HIP1R, SORBS3, XPNPEP2, ST8SIA3, PRKCI, TENT4A, CBLL1, NPEPL1, MEST, NKAPD1, LSM14A, EP300, DFFB, KCNF1, NOX4, HNRNPA3, ITGA8, ADCYAP1,
ZNF132, DNAH6, CEP72, CALU, ACVR1, HEMK1, LHCGR, B9D2, PAX4, ARHGAP19, NABP1, IDH3A, ERAL1, HNF4A, CNMD, AASS, NPY, CD24, LOXL2, TCP11L1, SMYD3, COCH, CAPG, KCNJ12, ESR1,
WSB1, EDEM3, ADH5, EXOG, DPYSL4, EIF3K, LPCAT4, TLE6, PKP3, APMAP, APC2, WWC2, ABCA4, ATP6V0E1, NOX5, CFH, CERS4, INHBE, TANK, HTR2C, ARHGAP22, IQGAP1, RAB3GAP2, HTR3A, FGA,
KIR2DS5, P2RY2, FLJ42627, SPAG7, ANK1, CDC25B, NFKBIA, NRF1, ABCA5, GAPDH, ATP13A3, HHEX

Down-regulated or lower (111):
- NR0B1 (nuclear receptor subfamily 0 group B member 1)
- IFRD2 (interferon related developmental regulator 2)
- SLF2 (SMC5/6 complex localization factor 2)
- DRD3 (dopamine receptor D3)
- DPP6 (dipeptidyl peptidase like 6)
- C2CD2 (C2 calcium dependent domain containing 2)
- FERMT2 (FERM domain containing kindlin 2)
- MFNG (MFNG O-fucosylpeptide 3-beta-N-acetylglucosaminyltransferase)
- IL16 (interleukin 16)
- IHH (Indian hedgehog signaling molecule)
- TARBP1 (tRNA guanosine 2 -O-methyltransferase TARBP1)
- PIK3R3 (phosphoinositide-3-kinase regulatory subunit 3)
- DAXX (death domain associated protein)
- DNAJB1 (DnaJ heat shock protein family (Hsp40) member B1)
- ERP44 (endoplasmic reticulum protein 44)
- MYL9 (myosin light chain 9)
- GLOD4 (glyoxalase domain containing 4)
- TXNDC9 (thioredoxin domain containing 9)
- FCGR2C (Fc gamma receptor IIc (gene/pseudogene))
- APOOL (apolipoprotein O like)
- KLHL35 (kelch like family member 35)
- ZMYM2 (zinc finger MYM-type containing 2)
- APBA2 (amyloid beta precursor protein binding family A member 2)
- BAD (BCL2 associated agonist of cell death)
- APBB2 (amyloid beta precursor protein binding family B member 2)
- BID (BH3 interacting domain death agonist)
- ASB1 (ankyrin repeat and SOCS box containing 1)
- UBE3B (ubiquitin protein ligase E3B)
- GFI1B (growth factor independent 1B transcriptional repressor)
- CROCCP3 (CROCC pseudogene 3)
- GOLPH3L (golgi phosphoprotein 3 like)
- CDKN1A (cyclin dependent kinase inhibitor 1A)
- ZC2HC1C (zinc finger C2HC-type containing 1C)
- CETN3 (centrin 3)
- ODR4 (odr-4 GPCR localization factor homolog)
- CTTN (cortactin)
- YJU2 (YJU2 splicing factor homolog)
- GNA11 (G protein subunit alpha 11)
- NNT (nicotinamide nucleotide transhydrogenase)
- ALDOA (aldolase, fructose-bisphosphate A)
- DOK1 (docking protein 1)
- CHKA (choline kinase alpha)
- KCNK15 (potassium two pore domain channel subfamily K member 15)
- UBE3C (ubiquitin protein ligase E3C)
- WNT6 (Wnt family member 6)
- BAX (BCL2 associated X, apoptosis regulator)
- DICER1 (dicer 1, ribonuclease III)
- HNRNPL (heterogeneous nuclear ribonucleoprotein L)
- ACTB (actin beta)
- CAPNS1 (calpain small subunit 1)
- KIAA0485
- FLNB (filamin B)
- CR2 (complement C3d receptor 2)
- PRKACA (protein kinase cAMP-activated catalytic subunit alpha)
- FKBP4 (FKBP prolyl isomerase 4)
- ICA1 (islet cell autoantigen 1)
- TPM1 (tropomyosin 1)
- NIBAN1 (niban apoptosis regulator 1)
- AAGAB (alpha and gamma adaptin binding protein)
- TMEM242 (transmembrane protein 242)
- ARHGAP25 (Rho GTPase activating protein 25)
- ANKEF1 (ankyrin repeat and EF-hand domain containing 1)
- NR0B2 (nuclear receptor subfamily 0 group B member 2)
- HAUS6 (HAUS augmin like complex subunit 6)
- CASP3 (caspase 3)
- SMNDC1 (survival motor neuron domain containing 1)
- ANO3 (anoctamin 3)
- IGSF3 (immunoglobulin superfamily member 3)
- ACSM1 (acyl-CoA synthetase medium chain family member 1)
- ASIC1 (acid sensing ion channel subunit 1)
- ABHD17A (abhydrolase domain containing 17A, depalmitoylase)
- CNOT3 (CCR4-NOT transcription complex subunit 3)
- CABIN1 (calcineurin binding protein 1)
- CD86 (CD86 molecule)
- RECK (reversion inducing cysteine rich protein with kazal motifs)
- CD80 (CD80 molecule)
- BMP1 (bone morphogenetic protein 1)
- CYP1A1 (cytochrome P450 family 1 subfamily A member 1)
- TLE1 (TLE family member 1, transcriptional corepressor)
- HNRNPH2 (heterogeneous nuclear ribonucleoprotein H2)
- CAPZB (capping actin protein of muscle Z-line subunit beta)
- RMDN3 (regulator of microtubule dynamics 3)
- EIF1 (eukaryotic translation initiation factor 1)
- CCDC85B (coiled-coil domain containing 85B)
- CENPC (centromere protein C)
- EID1 (EP300 interacting inhibitor of differentiation 1)
- FBN2 (fibrillin 2)
- LINC02249 (long independently transcribed non-coding RNA 2249)
- CHRNA2 (cholinergic receptor nicotinic alpha 2 subunit)
- BCR (BCR activator of RhoGEF and GTPase)
- PIK3C2B (phosphatidylinositol-4-phosphate 3-kinase catalytic subunit type 2 beta)
- ATP7A (ATPase copper transporting alpha)
- CAPRIN1 (cell cycle associated protein 1)
- CALM3 (calmodulin 3)
- PSME2 (proteasome activator subunit 2)
- ACSL5 (acyl-CoA synthetase long chain family member 5)
- CAPN2 (calpain 2)
- OXCT1 (3-oxoacid CoA-transferase 1)
- CHIC2 (cysteine rich hydrophobic domain 2)
- CLDN9 (claudin 9)
- LSR (lipolysis stimulated lipoprotein receptor)
- ZNF862 (zinc finger protein 862)
- FBN1 (fibrillin 1)
- CBLB (Cbl proto-oncogene B)
- ILRUN (inflammation and lipid regulator with UBA-like and NBR1-like domains)
- ATP5PF (ATP synthase peripheral stalk subunit F6)
- PROS1 (protein S)
- EML3 (EMAP like 3)
- BAIAP3 (BAI1 associated protein 3)
- JADE2 (jade family PHD finger 2)
- ANXA2P3 (annexin A2 pseudogene 3)

Gene list: CPC012 VCAP 24H-BRD-K61717269-10.0
